Organism: Homo sapiens
Source: Enrichr library HDSigDB Human 2021
Set type: gene signatures collected for Huntington's disease research
Resource: https://www.hdinhd.org/

Genes (205):
MRPL19, PPP2R3A, GPD1L, FAM220BP, ZNF706, STEAP3, ANAPC1, MSI2, NLN, ABCC9, RALGAPA2, SOS1, SNX20, PLN, MET, ARFGEF2, CEP85, CLCN4, CAMSAP1, AKAP1, TNIK, KBTBD2, SCRN3, CLIP4, ASB11,
AMOTL1, CCPG1, PLA2G12A, BCL2L13, USP38, FSD1L, RNFT1, OSBPL2, UBE2G1, FOXN3, RANBP9, STRIP2, WDR48, KANSL1L, PACSIN2, POPDC1, COLQ, ROCK2, TFDP2, WDR26, CLASP2, ESRRG, CDK8, POLK, H2AC19,
DNM1L, DTNA, SLC25A46, HIPK3, UBE3C, NCOA1, TENT5C, PDE4DIP, DNAJC12, PFKFB2, ADCY2, DBP, SCN2B, MMACHC, MCCC2, PPP6C, MTUS1, MIMS2, FILIP1L, ARPP21, AHCYL2, RAP2A, SNX19, SLAIN2, NXPE3,
RCOR3, KLF12, KPNA4, GRPEL2, HACD1, SLC38A2, NUDT4, PYGO1, TRIP11, WBP4, LRRC39, CFL2, TRMT1L, LRP1B, ATP1B4, FAM220A, MAP2K4, DTNBP1, SORT1, IL17D, TMED5, H2AC18, SMARCC1, MAOB, CDKN2AIP,
SERBP1, QKI, VLDLR, EMC3, CKB, DMPK, PPP3CB, PSME4, PCM1, BPNT2, ABRAXAS2, IGF2R, CAP2, CYB5R1, GLE1, UBE3A, TRAK1, PDP1, BTBD1, BARD1, RSPO3, HSPH1, FRY, CBFB, DMAC2L,
PLXNC1, SCYL2, TIA1, GAB1, PCYT1A, ITGB6, PREPL, SEC61A1, LMAN1, USP13, ATP2A2, LRP12, L2HGDH, SENP2, TNPO1, RNF144B, DANCR, MGME1, TMEM47, RAB10, MTHFD2L, KIAA1217, TUBGCP5, MAN1A2, SUN1,
LMOD3, IDE, PAPOLA, PHTF2, NFATC1, RPS6KC1, TECRL, GPT2, NPHP1, ANKH, OXCT1, MACF1, ARFGEF1, PIP4K2B, OPA1, PTPN4, FBXO40, MYLK3, NEMF, ZNF644, ZFR, ANGPT1, MTMR1, SP1, ZRANB1,
CNOT8, TOR3A, SAR1B, NUP37, NDUFAF7, DST, MOSPD1, TMEM65, EFCAB14, USP15, HSPB3, SEMA3C, MFN1, SPIRE1, RBFOX1, CHRNA1, ERMP1, PDLIM5, UBE4B, PKIA, ATF7IP, DBT, GOPC, MPP7, RC3H2,
IFT81, KIF1B, SSH2, LIG4, PDE11A

Set: Genes Down-Regulated In Myotonic Dystrophy 1 And 2 Markers In Human Skeletal Muscle E-D-7014
